Silenced gene: KARS1
Species: Homo sapiens
Database: CM4AI KOLF21J CRISPRi Gene Perturbation Atlas, Harmonizome

Up-regulated genes (243):
RLN1, FADS3, CLDN22, FRMPD1, B3GNT4, NYX, PCDHB13, PCYT1B, MAPK11, SPAM1, OR56A3, CD200R1, PLGLB1, CCDC83, LBP, MAP2, OR8A1, CHL1, ZMYND12, PVRIG, HSF5, KCNA6, KIAA1143, ZNF70, SEZ6L,
MLLT6, DUSP10, KCNK7, ARSA, OTOP3, LENG9, BMP8B, TMEM176A, SCARA3, BGN, DTNA, GCKR, ATP13A5, PWWP3A, NKX6-1, FAM187B, CLEC2L, UPK3B, FGF10, PDCL2, KCNG2, WFDC10A, VWDE, CYP3A7, PCSK2,
PDE7B, KLB, OR1B1, HGF, TMED6, PARP15, NPPA, GIPR, OR10A4, TSGA10IP, ALDH1A2, SLC34A2, MPP4, PLCD4, CHRDL2, ARMC2, PLIN4, LOC128125816, CARD9, TLCD4, PSD4, DUSP26, CCNP, LTO1, CBARP,
SLC25A12, CD96, P2RX1, ANTXR1, SP100, STAT1, OTP, PVALEF, DENND11, ADAM21, STING1, OAS3, NPIPA6, SP7, CYP2C18, CAPN14, TMEM184A, SHH, PRRT1B, JSRP1, PTGS1, PCMTD2, H2AC14, BTNL8, FAM181B,
C1QL2, PSRC1, FGR, RNF17, MYADML2, TMEM82, UNC79, EGFL6, MYLK2, HSPB2, ZBBX, DCTN5, SLC14A1, FOXP4, HBS1L, SFXN3, GUCA1A, CSAG3, PCDHGB6, CDH19, H2BW2, KBTBD12, PKP1, TEKTIP1, NIBAN2,
RAB12, HTRA3, SFI1, MPPED1, GATA2, UTP15, PDZD4, VSIR, MAP3K15, PSORS1C2, RMDN1, CEL, PLB1, SLC22A16, ACOX3, VIT, OPTC, OR2AJ1, SPEN, WFDC8, ZNF436, ALG5, EBI3, KLHL32, NEU4,
ARID5A, SGCG, ELL3, USF1, CTH, SPA17, UAP1L1, SDR39U1, CLPSL2, SMIM31, INTS4, LTC4S, C20orf144, ABCC11, HPR, CHRM4, OPRK1, IP6K3, TRPM1, ERFL, SLC16A6, ZNF25, GAD1, RSPH10B, GOLGA6C,
GPAT2, MORN4, EPN3, ATRX, PAOX, GMNC, CRLF2, HOGA1, TRIM72, CLRN1, SEZ6, MST1, TSNAXIP1, BTNL9, HNF1B, OR2A42, BMERB1, LPA, VCL, LRRC8B, FEM1B, ADAM8, GGN, MALSU1, SNTB1,
SLC2A5, GRIN3A, LOC102723971, GABRA4, CST4, MBOAT4, LRRC61, IGF2R, SDS, ENDOV, ZDHHC11B, SCHIP1, WDR31, SOWAHA, SPINK1, ILK, TAPBPL, MAP6D1, FBXO39, PITX2, SLC71A1, RGS8, MOV10L1, ZBTB44, LRRC46,
CALCA, PCSK1, ZNF440, TRIM42, FNDC3B, NSG2, CLEC18A, ERN2, CYTIP, MARCHF3, GFRA2, CATSPERH, NT5DC4, CHCT1, SCTR, GOSR2, CISH, PLN
